Organism: Homo sapiens
Source: Harmonizome dataset Carcinogenome Chemical Perturbation Carcinogenicity Signatures
Set type: small molecule perturbation
Association: gene-small molecule perturbation associations by differential expression of gene following small molecule perturbation
Measurement: gene expression by L1000 assay

Increased expression (13):
- TIAM1 (TIAM Rac1 associated GEF 1)
- PPP1R13B (protein phosphatase 1 regulatory subunit 13B)
- ZNF586 (zinc finger protein 586)
- TIPARP (TCDD inducible poly(ADP-ribose) polymerase)
- SLC25A13 (solute carrier family 25 member 13)
- TIMM17B (translocase of inner mitochondrial membrane 17B)
- SLC27A3 (solute carrier family 27 member 3)
- SNX11 (sorting nexin 11)
- FGFR4 (fibroblast growth factor receptor 4)
- PTX3 (pentraxin 3)
- ZNF587 (zinc finger protein 587)
- CDC25B (cell division cycle 25B)
- ZNF587B (zinc finger protein 587B)

Decreased expression (9):
KIF14, LAP3, HMG20B, TSPAN4, CRK, MSMO1, CD81, POLR2I, DUSP14

Gene set: CRCGN015_MCF10A.WT.HP_24H:B16
beta-naphthoflavone 100.0 um perturbation at 24 h in MCF10A.WT.HP (Carcinogenome)
